Organism: Mus musculus
Source: Enrichr library Gene Perturbations from GEO
Set type: genes differentially expressed after knockdown, knockout, mutation or overexpression of the named gene
Resource: http://www.ncbi.nlm.nih.gov/geo/

Up-regulated or higher (338):
1200015M12Rik, 1200016E24RIK, 3930401B19Rik, Aamp, Acaa2, Acadsb, Acat1, Ace, Acox1, Actg1, Adam9, Adgrf5, Ahnak, Ahnak2, Akr1a1, Aldh6a1, Alpk3, Amotl2, Anapc5, Ank, Ano10, Anxa1, Anxa5, Aox1, Apba3,
Apoe, Aqp1, Por, Arhgdia, Art3, Asb11, Atp5f1e, Atp5po, BC005537, BC094435, Bcam, Bcat2, Bdh1, Bgn, Bhlhe40, Bicc1, Bnip3, Bsg, C1qa, C1qb, C1qc, C3, C4b, Cacna1c, Casq1,
Cat, Cbfb, Ccn2, Ccni, Cd59a, Cd74, Cd9, Cdc34, Cebpb, Cfl1, Chkb, Ciart, Cilp, Cish, Cited2, Clic4, Clic5, Cltc, Cnbp, Cnksr3, Cnn2, Col18a1, Col4a1, Col4a2, Col6a2,
Comt, Cpe, Creg1, Crip1, Cryab, Csf1r, Cst3, Ctdsp1, Ctla2a, Ctnna1, Ctnnb1, Ctsb, Ctsd, Ctss, Cyb5r3, Cygb, Dbp, Ddx3x, Dennd5a, Dgat2, Dhrs7c, Dpt, Dsp, Dync1h1, E430024C06RIK,
Echs1, Ecm1, Eef1a1, Eef2, Efhd2, Eif3k, Eif4b, Eif4g1, Eif5a, Emilin2, Eno1b, Ephx1, Ereg, Esr1, F2r, Fabp4, Fblim1, Fbxo32, Fgf1, Flna, Fndc3b, Ftl2-ps, Fxyd1, Gabarapl1, Gatd3a,
Ghitm, Glud1, Glul, Gm13363, Gm5526, Gm5805, Gm6788, Gpam, Gpi1, Gpihbp1, Gpx3, Gpx4, Grn, Gsn, Gstp1, H2-Eb1, H3f5, Hadh, Hadha, Hba-a2, Hbb-b1, Herpud1, Hexa, Hjv, Hk1,
Hsdl2, Hsp90ab1, Hspg2, Dap, Igfbp4, Igfbp7, Immt, Irs1, Itgb1, Itgb5, Itm2b, Ivd, Jup, Kcnj14, Klf2, Klhdc3, Klhl24, Klhl7, Lamb2, Lgals1, LHFP, Lilrb4a, Lmod2, LOC100048552, LOC630855,
Lrrc2, Ltbp4, Ly6c1, Ly6e, Lyz2, Map7d1, Mat2b, Mcl1, Mef2a, Mfge8, Mgp, Mgst1, Mknk2, Mmp2, Mrfap1, Mrpl16, Msn, Psap, Mtch1, Mxra8, Myh6, Myh7, Myl6, Myl9, Mylk3, Mylk4,
Myo18a, Myo1c, Myom1, Myom2, Myoz2, Myzap, Naca, Nckap1, Ndrg2, Ndufa9, Ndufc2, Ndufs5, Neat1, Nedd4, Nfe2l1, Nop10, Npm1, Nptn, Nr1d2, Ogdh, P4hb, Pam, Parm1, Pde4dip, Pdha1,
Pdk2, Pdk4, Per1, Pf4, Pfkm, Pfn1, Pgk1, Pik3ip1, Pim3, Pink1, Pkig, Plbd1, Plin3, Plin4, Pltp, Plxnb2, Pmpcb, Pnrc1, Postn, Ppbp, Ppia, Ppic, Prdx1, Prelp, Prg4,
Prkar1a, Pkd2, Prxl2b, Psme1, Pmp22, Tns1, Rab7, Rabac1, Rac1, Rap1b, Rbm20, Rcan2, Retreg1, Rhob, Rpl10, Rpl10a, Rpl14, Rpl14-ps1, Rpl22, Rpl32, Rpl41, Rplp1, Rplp2, Rps14, Rps20,
Rps21, Rps23, Rps24, Rsrp1, Rtn4, Ryr2, S100a11, S100a4, S100a6, Sar1a, Selenow, Serinc1, Serinc3, Serpina3n, Serpinb6a, Serpine1, Serpine2, Serping1, Sgcg, Sirt2, Slc25a22, Slc4a3, Slc6a8, Slco3a1, Sorbs1,
Sparcl1, Spop, Sptan1, Sptbn1, Sqstm1, Srsf5, Sult1a1, Supt5, Svil, Tacc2, Tagln, Tcea3, Me1, Tgm2, Thbs4, Timp4, Tle5, Tmbim1, Tmem176b, Tmod1, Tmsb4x, Tns2, Tob2, Tpm4, Trim63,
Tspo, Twf2, Txlnb, Ubald2, Ubb-ps, Ubc, Ubr4, Ucp3, Uqcc2, Usp5, Vcp, Vim

Down-regulated or lower (262):
Pdhb, Tmem144, Mndal, G0s2, Nppa, Ndufb3, Rsph3b, Mrpl2, Rnaset2b, Hk2, Mmachc, Ndufb9, H2-D1, Cox5a, Ndufs6, Hspb7, Ndufa2, Ckm, Mapkapk2, Actc1, Tnni3, Myl2, Hrc, Fnta, Mfn2,
Retnla, Ttn, Ndufb7, Pkdcc, Rps29, Zfp106, Sdhaf4, Egln3, Hspb6, Mtfp1, Mdh2, Atp5mc3, Rpl39-ps1, Adprhl1, Actn2, Serf2, Tnnt2, Ptgds, Ndufb10, Mtx2, Stmp1, Gnpat, Ndufc1, Chchd2, Popdc2,
Scarb2, Fsd2, Gapdh, Gsto1, Rpl4, Alad, Pgam2, Tomm6, Nedd8, Ndufa3, Atp5pd, Crip2, Isca1, Acyp2, Bod1, Uqcrh, Cox6a2, Mrpl55, Rpl35a, Rpl27a, Carnmt1, Hint2, Ckmt2, Oaz1, Mid1ip1,
Rps8, Acta2, Slc16a1, Fah, Rps27rt, Etfb, Tma7, Smyd1, Jtb, Pdcd5, Psmb7, Micos10, Coa5, Acta1, LOC100505088, Polr2l, Rap1gap2, Csrp3, Hmgb3, Grb14, Eef1a2, Slc25a3, Snrpn, Tomm5, Yipf7,
Cox6c, Rpl23, Rps26, Mrps34, Gsta4, Glrx5, Tcap, Pln, Atp5f1d, Ndufa10, Mcrip2, Fhl1, Fabp3, Hacd1, Gm8225, Slc25a4, Pah, Fastk, Cox5b, Casq2, Atp5me, Unc45b, Eno3, Phb2, Ank1,
Noct, Rpl17, Etfa, Lrtm1, Rps2, Gm4076, 6720475J19Rik, Atp5pb, Rps3a1, Cox14, Cox7a1, Eef1g, Hspb1, 2310061I04Rik, Srl, Alas1, Alas2, Chchd10, Apobec2, Ndufs3, Mrpl30, Map1lc3a, Tuba4a, Tfb2m, Psmd12,
Cox6b1, Nppb, Ak1, Tnnc1, Atp5mk, Ndufa5, Psenen, LOC100503721, Slc25a11, Rpl36a, Ppa2, Lsm3, Rab6a, Obscn, Alkbh7, Hspd1, Ndufs7, Ndufb6, Hopx, Egln1, Phb1, Ldhb, Sdhb, Slc25a5, Cisd1,
Rhot2, Fhl2, Rgs5, Asb2, Tuba8, Ankrd1, Cacybp, Rpl31-ps12, Nrp1, Dmac1, Ndufb11, H2-L, Cox7a2, Timm23, Tuba1b, Gja1, Nrap, Larp4b, Snrnp27, Srp19, Gm13430, Atp5mf, Ero1a, Uqcrfs1, Phpt1,
Uqcrc2, Prpf19, Cycs, Cisd3, Timm17a, B2m, Naa20, Hmgn2-ps1, C1qbp, Trp53inp2, Lmod3, Hspe1, Gm10268, Atp5f1c, Kdg4, Ndufa8, Ppp1r3c, Slc2a4, Flnc, Ndufa12, Vdac3, Dynll2, Immp1l, Chchd4, Myl3,
AI605517, Cavin2, Sod2, Mrpl42, Ldha, Prdx3, Tmem182, Mb, Rpl3, Sh3kbp1, Ndufv2, Rps27a, Rbpms2, Ndrg4, Akr1b1, Ndufaf4, Mrps16, Ndufa1, Emc2, Ndufv3, Rpl28, Hspb8, Tfrc, Smim3, GM3601,
Atp5f1a, Ndufa6, Mpc2, Rpsa, Smpx, Tecr, Tmem87a, Serpinh1, Rps28, Ndufa13, Sap30l, Acadm

Set: Hras OE mouse GSE3530 sample 2708
Study: GSE3530
